# PGM2L1

Organism: Homo sapiens
Source: Harmonizome dataset LINCS L1000 CMAP CRISPR Knockout Consensus Signatures
Set type: gene perturbation
Association: gene-gene associations by differential expression of gene A following perturbation of gene B
Measurement: gene expression by L1000 assay

phosphoglucomutase 2-like 1.  (NCBI Entrez Gene Database, 283209)

Increased expression (250):
STK10, LGALS3BP, RPS4Y1, KDM5D, RTN2, EIF1AY, TCTA, HPGD, MBOAT7, IFI27, CLIC5, CXCL12, SCGB2A1, C7, TNNC1, ACAA1, FXYD6, PLAGL1, CA2, DDX3Y, HSD17B2, PEG3, DLK1, ISG15, PAPSS2,
TNNT1, RNF128, GGH, DCN, PTGER4, TIMP3, S100P, DNAJB6, SPRED2, TNFRSF21, KLHL41, NR2F2, USP9Y, ACSL5, OBSL1, MPZL2, SNAI2, RHOBTB3, EEF1A2, TNNI2, PROM1, NUSAP1, MEIS1, FILIP1L, SLC39A14,
COL4A3, NPIPB3, KRT23, L1CAM, OXTR, IRAK3, HMGCS2, TTN, ITM2C, MYBPC1, PHLDA1, NFASC, RCAN2, UGT2B28, ACTA1, GNAS, GABRP, FXYD3, AMH, DYNLL1, AOX1, ATP1A1, CYP2J2, QPRT, NEFM,
LY6E, ADH1B, ATP2A2, CRP, CAPN3, SERPINA6, MYL2, INAVA, CKM, TCF21, EPCAM, CEACAM1, TNS3, BEX4, PDZRN3, MX1, MFAP5, AHR, ACTA2, HSPA2, GOLGA8A, TIMP1, YTHDF1, SDC1, IFI44L,
FHOD3, SLC27A2, ADGRF5, COL3A1, MTA1, EDN3, AQP3, SPRY1, TACSTD2, ZMIZ1, LAMP5, FABP1, MECOM, PCK1, DMD, MGLL, RFTN1, MYOT, LDB3, MYL1, PI4KA, SPRY4, AGTR1, SLC25A6, ARID4A,
ANKRD10, ANKS1A, ORC1, SPINK1, GREM1, ENO3, TBX2, COG7, ZMYND8, LGALS4, LAPTM4B, ZNF512B, PCSK1, CLDN8, FAM30A, RET, TACC1, KRT19, NID1, ANXA4, BEX3, TENT5A, FNBP1, ADH1C, PLXNC1,
SPATS2L, THBS1, KRT7, TSEN34, DDX42, TNNI1, DAAM2, SST, IL6R, PAH, SORL1, CSRP3, IFI6, IER3, MUC16, ACTC1, MCM2, ANXA6, ACTN4, FBLN5, DIO1, ESRP1, RNF114, ENPEP, DNASE1L3,
SMPX, LUM, IVD, ASPN, PAM, MRPL36, KCNK3, PTPRK, PDLIM5, GRAMD2B, GSDMB, CALML5, PIP5K1B, SERPINA5, SLC27A6, CAMK2G, MYOZ2, PDGFRA, KLF5, DNAJA3, PDE8A, PUF60, EPAS1, DSP, FGF9,
SLC2A10, CNDP2, ADAT1, PDE4DIP, MLXIP, MEST, FRZB, DIS3, HACD3, STMN2, FGFR3, HSPA1A, PGCKA1, CDH1, DKK3, ABAT, PELI1, MYH3, CFH, SPEN, CREB3L2, ZKSCAN1, C9, GPX2, TNFSF10,
STAT1, SERHL2, SOWAHC, PDLIM3, MT1F, MTM1, PLLP, ELF4, SPINT1, IVNS1ABP, BTBD3, GRN, PHACTR2, MCM4, CAMK2N1, ETS2, ITGA1, TSPAN12, CDC42EP4, ADAMTSL3, MAP4K5, PTDSS1, RAPGEF4, TAC1, ACTN1

Decreased expression (248):
TUBB2A, GNG11, TFPI2, CTSZ, HOXC6, MAFB, IL7R, XIC, EIF2S3, TXNDC9, PPBP, ZBTB18, SRC, CA12, NTS, BIK, ELOVL5, S100A2, PLAAT3, MCUR1, DRC9, GLUL, MAP4K4, UCHL1, STEAP1,
ESR1, PLAAT4, RHOB, SLC7A8, MMD, F13A1, UAP1, S100A9, TRPS1, CDK14, SLC35F2, GALNT1, MS4A1, CLGN, PI3, CASP2, CD9, ADIRF, NVL, SIRT3, SAT1, S100A8, TBC1D31, MDFIC, SLC25A46,
PF4, CD2, CYBB, PRKAR2B, CSTA, CHIC2, TBC1D9, IGFBP2, ZNF532, H2BC5, BPGM, HMGCS1, HNRNPA0, SLC7A11, COLEC12, CD3D, HOXC10, MLF1, DEGS1, MEX3D, CCL18, AHNAK2, PDZK1IP1, SERPINB6, SERPINB9,
NQO2, CHI3L2, LYRM4, PDCD10, TMEM106B, CD3E, SPRR2B, ECI2, R3HDM4, GPRC5A, CXCL5, KRAS, PGGHG, VWF, SMC1A, BBX, LYZ, LCN2, FCER1G, LCK, LTF, PLAUR, CAV2, CLEC2B, RELB,
POLR2G, TSPYL1, NUDT11, SSR1, GPX1, PPP3R1, TOB1, NQO1, LYL1, DAD1, CAPZA2, KRT15, UBE2H, OGA, RIT1, PDLIM4, IL2RG, TAF15, RHOH, BCL10, AXL, SLC25A14, LEF1, ITGAE, PRSS21,
AZF1, CXCL1, FYB1, ODC1, UBASH3A, NMB, MARCHF6, SLC25A15, EFEMP1, ITGB3, CKS2, LRBA, PLIN1, SEL1L3, SHTN1, ICA1, CSGALNACT1, MRPL42, DHDDS, MICU2, ERH, REG1A, BBLN, LOXL2, H2BC12,
PTP4A1, CD1A, DEFB4A, MRTFB, ENPP1, GALNT14, TNC, EVI2A, AP1S2, TCTN2, BBOF1, CPA3, C6orf62, EIF1AX, SIGLEC15, PAEP, TM4SF1, BPHL, BCL11B, CCNG2, KLK11, CORO1C, NDUFV2, TMEM14B, PRF1,
PPP3CA, PLBD1, HLA-DMB, FAM117A, CCL13, TNFAIP8, AKR7A3, BET1, ABCC3, MDK, GLI3, PPIC, MARCHF8, COL11A1, ZSCAN18, ZNF586, CD79A, ZNF423, TMEM106C, COMMD3, RAB5C, SELP, EIF5A, SPRR1A, TBL1XR1,
SLC1A3, SNRNP40, KLRK1, ADIPOQ, NSL1, KLHL24, TPSAB1, TBL1X, PRKACB, BMERB1, ZNF184, SEC14L2, CHMP6, COL5A2, MRPS2, NAT1, TSPO, MAL, CD27, LOX, CHI3L1, LRRC15, RCHY1, GSPT1, NEDD4,
LRP8, CXCL13, SPOCK1, AKR1B10, SSBP2, CD38, MARCHF2, PLEKHF2, CS, FAM13A, HNRNPL, MOCOS, SAC3D1, RGS2, NEK2, HMGB1, KDELR3, LY96, PPP2R3C, TBL2, CCL20, UPK1B, BANF1

Link: https://ncbi.nlm.nih.gov/gene/283209
